Organism: Homo sapiens
Source: Harmonizome dataset Tahoe Therapeutics Tahoe 100M Perturbation Atlas
Set type: drug perturbation
Association: gene-drug perturbation associations by differential expression of gene following drug perturbation
Measurement: gene expression by RNA-seq

Increased expression (100):
- GPRC5A (G protein-coupled receptor class C group 5 member A)
- PPP2R2A (protein phosphatase 2 regulatory subunit Balpha)
- HSP90AB1 (heat shock protein 90 alpha family class B member 1)
- MGAT5 (alpha-1,6-mannosylglycoprotein 6-beta-N-acetylglucosaminyltransferase)
- HSP90AA1 (heat shock protein 90 alpha family class A member 1)
- PARD3 (par-3 family cell polarity regulator)
- HSPA8 (heat shock protein family A (Hsp70) member 8)
- WAC (WW domain containing adaptor with coiled-coil)
- TSC22D2 (TSC22 domain family member 2)
- MARK3 (microtubule affinity regulating kinase 3)
- ZNF292 (zinc finger protein 292)
- HILPDA (hypoxia inducible lipid droplet associated)
- RNF145 (ring finger protein 145)
- HSPA5 (heat shock protein family A (Hsp70) member 5)
- GARS1 (glycyl-tRNA synthetase 1)
- COG5 (component of oligomeric golgi complex 5)
- P4HA1 (prolyl 4-hydroxylase subunit alpha 1)
- SNX9 (sorting nexin 9)
- MYO5B (myosin VB)
- TRIO (trio Rho guanine nucleotide exchange factor)
- PPFIBP1 (PPFIB scaffold protein 1)
- YWHAZ (tyrosine 3-monooxygenase/tryptophan 5-monooxygenase activation protein zeta)
- SBF2 (SET binding factor 2)
- KDM6A (lysine demethylase 6A)
- EZR (ezrin)
- CENPF (centromere protein F)
- IER3 (immediate early response 3)
- RPL3 (ribosomal protein L3)
- PUM2 (pumilio RNA binding family member 2)
- NUP58 (nucleoporin 58)
- ANLN (anillin, actin binding protein)
- BBX (BBX high mobility group box domain containing)
- ZFAND3 (zinc finger AN1-type containing 3)
- WDR43 (WD repeat domain 43)
- RBM39 (RNA binding motif protein 39)
- KMT2C (lysine methyltransferase 2C)
- NDRG1 (N-myc downstream regulated 1)
- ECT2 (epithelial cell transforming 2)
- RAB1A (RAB1A, member RAS oncogene family)
- RAB6A (RAB6A, member RAS oncogene family)
- NEK7 (NIMA related kinase 7)
- SLMAP (sarcolemma associated protein)
- RREB1 (ras responsive element binding protein 1)
- DYRK1A (dual specificity tyrosine phosphorylation regulated kinase 1A)
- ANXA1 (annexin A1)
- FNDC3B (fibronectin type III domain containing 3B)
- USP3 (ubiquitin specific peptidase 3)
- GBE1 (1,4-alpha-glucan branching enzyme 1)
- NPEPPS (aminopeptidase puromycin sensitive)
- HSPA9 (heat shock protein family A (Hsp70) member 9)
- MYO1B (myosin IB)
- CTNNA1 (catenin alpha 1)
- ANKRD11 (ankyrin repeat domain 11)
- OXSR1 (oxidative stress responsive kinase 1)
- FMNL2 (formin like 2)
- UBA6 (ubiquitin like modifier activating enzyme 6)
- NCKAP1 (NCK associated protein 1)
- ESYT2 (extended synaptotagmin 2)
- PALS2 (protein associated with LIN7 2, MAGUK p55 family member)
- GOLGA4 (golgin A4)
- DDIT4 (DNA damage inducible transcript 4)
- NAMPT (nicotinamide phosphoribosyltransferase)
- SLC20A1 (solute carrier family 20 member 1)
- EREG (epiregulin)
- FRAS1 (Fraser extracellular matrix complex subunit 1)
- FOSL1 (FOS like 1, AP-1 transcription factor subunit)
- FHIP1A (FHF complex subunit HOOK interacting protein 1A)
- OSBPL3 (oxysterol binding protein like 3)
- CDC73 (cell division cycle 73)
- MAP4K5 (mitogen-activated protein kinase kinase kinase kinase 5)
- CHD1 (chromodomain helicase DNA binding protein 1)
- HNRNPA2B1 (heterogeneous nuclear ribonucleoprotein A2/B1)
- ANXA2 (annexin A2)
- TOP2A (DNA topoisomerase II alpha)
- TOP1 (DNA topoisomerase I)
- TCF7L2 (transcription factor 7 like 2)
- TMOD3 (tropomodulin 3)
- LRPPRC (leucine rich pentatricopeptide repeat containing)
- NPM1 (nucleophosmin 1)
- CNOT1 (CCR4-NOT transcription complex subunit 1)
- FAR1 (fatty acyl-CoA reductase 1)
- FBXO11 (F-box protein 11)
- UBR5 (ubiquitin protein ligase E3 component n-recognin 5)
- PTPN12 (protein tyrosine phosphatase non-receptor type 12)
- ZC3H11A (zinc finger CCCH-type containing 11A)
- CCNY (cyclin Y)
- LDHA (lactate dehydrogenase A)
- TNPO1 (transportin 1)
- YOD1 (YOD1 deubiquitinase)
- IGF2BP2 (insulin like growth factor 2 mRNA binding protein 2)
- GPBP1 (GC-rich promoter binding protein 1)
- SLC7A5 (solute carrier family 7 member 5)
- HSP90B1 (heat shock protein 90 beta family member 1)
- ANXA11 (annexin A11)
- HNRNPR (heterogeneous nuclear ribonucleoprotein R)
- KMT2E (lysine methyltransferase 2E (inactive))
- ATP13A3 (ATPase 13A3)
- ENO1 (enolase 1)
- HNRNPC (heterogeneous nuclear ribonucleoprotein C)
- WASF2 (WASP family member 2)

Decreased expression (100):
- EGFR (epidermal growth factor receptor)
- CD55 (CD55 molecule (Cromer blood group))
- EGR1 (early growth response 1)
- HMGA2 (high mobility group AT-hook 2)
- ATXN1 (ataxin 1)
- NAALADL2 (N-acetylated alpha-linked acidic dipeptidase like 2)
- RPL35A (ribosomal protein L35a)
- NCEH1 (neutral cholesterol ester hydrolase 1)
- RPS24 (ribosomal protein S24)
- VCL (vinculin)
- ITPKC (inositol-trisphosphate 3-kinase C)
- RPL34 (ribosomal protein L34)
- FHL2 (four and a half LIM domains 2)
- LAMA4 (laminin subunit alpha 4)
- RPL23 (ribosomal protein L23)
- LOC112694756 (uncharaterized LOC112694756)
- RPLP2 (ribosomal protein lateral stalk subunit P2)
- TPT1 (tumor protein, translationally-controlled 1)
- LOC102724023 (glutamine amidotransferase class 1 domain containing 3B)
- GAPDH (glyceraldehyde-3-phosphate dehydrogenase)
- ITGA2 (integrin subunit alpha 2)
- AKAP9 (A-kinase anchoring protein 9)
- SGPP2 (sphingosine-1-phosphate phosphatase 2)
- RPL31 (ribosomal protein L31)
- MAN1A1 (mannosidase alpha class 1A member 1)
- KLF6 (KLF transcription factor 6)
- CDK13 (cyclin dependent kinase 13)
- RPLP1 (ribosomal protein lateral stalk subunit P1)
- HMGA1 (high mobility group AT-hook 1)
- EVA1C (eva-1 homolog C)
- PHLDA1 (pleckstrin homology like domain family A member 1)
- RPL36A (ribosomal protein L36a)
- CTSB (cathepsin B)
- TMSB10 (thymosin beta 10)
- MTAP (methylthioadenosine phosphorylase)
- ZHX2 (zinc fingers and homeoboxes 2)
- RPS8 (ribosomal protein S8)
- RAB10 (RAB10, member RAS oncogene family)
- TNS3 (tensin 3)
- ZFP36L1 (ZFP36 like 1 zinc finger CCCH-type)
- RPL12 (ribosomal protein L12)
- RPL36 (ribosomal protein L36)
- DCBLD2 (discoidin, CUB and LCCL domain containing 2)
- PHF14 (PHD finger protein 14)
- RPL8 (ribosomal protein L8)
- RPL9 (ribosomal protein L9)
- SEPTIN9 (septin 9)
- EMP1 (epithelial membrane protein 1)
- OXR1 (oxidation resistance 1)
- SLC12A2 (solute carrier family 12 member 2)
- EXOC6B (exocyst complex component 6B)
- RPS29 (ribosomal protein S29)
- RPL28 (ribosomal protein L28)
- RPL26 (ribosomal protein L26)
- DOCK5 (dedicator of cytokinesis 5)
- RPS15 (ribosomal protein S15)
- HDAC4 (histone deacetylase 4)
- NTSR1 (neurotensin receptor 1)
- LMO7 (LIM domain 7)
- EHBP1 (EH domain binding protein 1)
- AREG (amphiregulin)
- RPS6 (ribosomal protein S6)
- RPS25 (ribosomal protein S25)
- KIAA1217 (KIAA1217)
- RPS4X (ribosomal protein S4 X-linked)
- HM13 (histocompatibility minor 13)
- PTMA (prothymosin alpha)
- PPP3CA (protein phosphatase 3 catalytic subunit alpha)
- GOLGB1 (golgin B1)
- ARF1 (ARF GTPase 1)
- CRISPLD2 (cysteine rich secretory protein LCCL domain containing 2)
- EIF4G3 (eukaryotic translation initiation factor 4 gamma 3)
- S100A9 (S100 calcium binding protein A9)
- DHX36 (DEAH-box helicase 36)
- ASNS (asparagine synthetase (glutamine-hydrolyzing))
- FNIP1 (folliculin interacting protein 1)
- TSC22D1 (TSC22 domain family member 1)
- FBXW7 (F-box and WD repeat domain containing 7)
- HERC4 (HECT and RLD domain containing E3 ubiquitin protein ligase 4)
- EIF1 (eukaryotic translation initiation factor 1)
- ITFG1 (integrin alpha FG-GAP repeat containing 1)
- FMN1 (formin 1)
- DUSP4 (dual specificity phosphatase 4)
- FOXN3 (forkhead box N3)
- SPATA13 (spermatogenesis associated 13)
- SEC22A (SEC22 homolog A, vesicle trafficking protein)
- SLC30A10 (solute carrier family 30 member 10)
- MT1X (metallothionein 1X)
- R3HDM1 (R3H domain containing 1)
- S100A10 (S100 calcium binding protein A10)
- CEP350 (centrosomal protein 350)
- PITPNC1 (phosphatidylinositol transfer protein cytoplasmic 1)
- IARS1 (isoleucyl-tRNA synthetase 1)
- SGMS2 (sphingomyelin synthase 2)
- UBR3 (ubiquitin protein ligase E3 component n-recognin 3)
- NSUN6 (NOP2/Sun RNA methyltransferase 6)
- RALGAPA1 (Ral GTPase activating protein catalytic subunit alpha 1)
- RBM25 (RNA binding motif protein 25)
- BICD1 (BICD cargo adaptor 1)
- ABR (ABR activator of RhoGEF and GTPase)

Set: Imiquimod (maleate)_SW48
Imiquimod (maleate) perturbation in SW48 cell line (Tahoe Therapeutics)
